Gene list: WEE2
Species: Homo sapiens
Database: Harmonizome dataset LINCS L1000 CMAP CRISPR Knockout Consensus Signatures
Description: WEE1 homolog 2 (S. pombe).  (NCBI Entrez Gene Database, 494551)
Link: https://ncbi.nlm.nih.gov/gene/494551
Set type: gene perturbation
Association: gene-gene associations by differential expression of gene A following perturbation of gene B
Measurement: gene expression by L1000 assay

Increased expression (249):
CASP2, ANO10, GGH, IMPA2, THY1, FASN, SELENOP, TMSB15A, HNRNPL, H1-0, CDC20, NMU, CCL19, JCHAIN, NEK2, NUSAP1, ASPN, DSP, CHMP6, COL3A1, CXCL14, MYBL1, NUTF2, MCOLN1, RPA3,
GPSM2, SLC26A2, GOLIM4, NNMT, PCP4, PCK1, HMGB2, PRIM1, MMP9, LMNB1, ZBTB18, KIF20A, NFKBIE, EIF5A, DHRS11, TMEM158, TMEM106C, BSG, CXCL9, SDC1, GAA, DHFR, TECR, USP7, CD52,
TOP2A, AGPAT2, IL7R, GPAA1, HELLS, HMGB3, CPA3, GSTT1, TFF3, FGFR3, POLE2, PCLAF, RRM1, VCAM1, THOC6, ARG1, PRDX2, FBLN1, SLC38A1, DCXR, APOBEC3B, RAD23B, BGN, GINS2, TBC1D16,
PRC1, SLC26A3, HPF1, COMMD8, CENPU, POU2AF1, SERPINA1, ECT2, IDH2, MAD2L1, TST, ADH1B, ITGB3BP, CDT1, TAF15, RTL8C, PFKL, ZWINT, MCM5, SLC25A1, TYRP1, COMP, EREG, CDCA4, FEN1,
PTGER3, GINS1, SH3BGRL, THOC7, SH3GLB2, NRGN, ELN, SLC29A1, ARHGEF12, LUM, CDC7, GREM1, CRIP2, NSMF, LANCL1, FSD1, INSIG1, HMMR, EXPH5, PLA2G7, RACGAP1, VRK1, SRD5A1, S100A2, IL17RB,
ECI2, SPON2, CRLF1, DLGAP5, SIRT3, SPOCK1, SUV39H1, ALG5, CAMKK2, SEMA3F, PALM, PFN2, TPSAB1, FOXM1, TSPAN4, CNTNAP2, NR2F1, BOP1, CTSV, TMEM106B, MYO1D, COL10A1, NUCKS1, PTMS, MCM4,
CD209, FANCG, R3HDM4, ANPEP, TACC3, INTS1, RAPSN, CXCL12, CIT, BANK1, FST, RFC4, CIAO3, CHI3L1, SLC6A8, CYP27B1, GAMT, MGAT4B, FCER1A, OIP5, CCL21, ABCA2, ARPC4, NETO2, CEL,
CBX3, PPP3CB, DNASE1L3, HNRNPA0, KLF13, TIMELESS, CCNB1, TMEM259, DEK, CCNB2, MELK, POLR2L, MCM2, RNASEH2A, PRRC2A, TNFSF13B, SLC7A8, LORICRIN, CENPM, CRYL1, ASF1B, SLIT2, PBK, NUDT1, CCNE2,
RRM2, TIMM9, STT3A, PRKDC, TBC1D5, IGFBP5, CDK1, NPM3, ALPL, ASPM, RAB13, HMGCS2, FANCI, KIF15, LRFN4, LSM2, ADAM9, KRT2, MCM7, DUT, MCM6, ASB13, SAP30, HDHD5, RCN2,
HEPH, CIDEA, AP2S1, OLFM1, UQCRC1, SETMAR, MRPL13, TK1, SLC7A1, DHRS1, CTSZ, NEO1, PCOLCE, SFN, AKR7A3, MPC2, EFNA4, COL5A2, SPCS3, TCEAL9, PRKAR2B, GRK2, RFC3, PPP2R5C

Decreased expression (250):
CASP10 LGALS3BP TNFSF10 TENT5A CXCL8 LCN2 TRIM22 TCN1 TM4SF1 IFI44L COG7 TFPI2 TFF1 CARMIL1 KYNU MX1 CXCL5 FCGBP S100A11 SVIL IFI27 RBMS1 LGALS13 GPRC5A ABLIM1
CEACAM6 PROM1 LPAR6 PTHLH DKK1 KCTD12 CX3CR1 ANXA1 RARRES1 TGFBR3 TACSTD2 C3 TGFBR2 RNASET2 ABCG2 SLPI S100A8 IL6ST MMP7 DNAJC12 TNFAIP3 PLK2 CXCL1 S100P SRPX
PEG3 IFI44 SPRR3 ADAM10 ISG15 PTGER4 SERPINB1 S100A9 S100A10 RASSF2 POLG2 GASK1B SNHG14 MVP KCNJ16 STC1 VNN1 MUC4 ARHGDIB IFI16 CDKN1A ALOX5AP SERPINB2 CTSS SLC6A14
HSPB8 SERPINA5 ELL2 KRT7 CRISP3 ITM2A AQP3 CYP1A1 MAL CSTA DLK1 B3GNT2 MX2 XIC ARID4A GOLGA8H MT1M LAMA2 PSCA GNAQ NFKBIA DHRS2 GALNT14 KRT15 MSLN
PRNP PDZK1IP1 ALDH1A1 GUCY2C JMJD6 MYOF GATA6 PPP1R15A CLDN10 FN1 HERC6 SAMD9 ALDH3B1 IFIT3 SCGB1A1 CRK KRT13 ASCL1 WFDC2 HMOX1 CHGB FXYD5 EPHA2 RSAD2 DUSP10
GNA13 SLC18A1 ARHGAP12 IFIT1 CD55 SAMD4A VAMP8 PSMB8 OAS2 SLC16A4 MAST4 RRAD NELL1 ALDH1A3 RELB CDH2 LAMC2 MUC5AC DUOX2 HIPK3 VLDLR SNCA SGK1 NLGN4X RSL1D1
HSPA1A FOSL1 TRIM38 ZMAT3 CREM COG5 EIF5 PLLP TDRD7 LXN PMAIP1 GABRP CXCL6 NR4A3 STATH RNF114 HSP90AB1 HSPA2 NOLC1 TNFAIP2 LMO2 NEU1 MEN1 IKBKE ADI1
IFNGR1 GALC HSP90AA1 BEX1 RAB11FIP1 CCNG1 ACTG2 NOTCH2NLA OPTN DZIP1 RAB8B HBEGF HSPD1 PADI2 CITED2 NRCAM KRT81 USP36 CORO1C ASXL2 MAP4K4 TPST1 GREB1 ADAMTS1 NOP2
SAMHD1 TKTL1 MCAM SH3GLB1 DNAJA1 SERPINB4 CD14 GAPDH TMEM255A LAT2 TARBP1 ANXA3 AFF1 TRAM1 RHOB NR4A2 MGST3 DHRS9 BAZ2B MED6 ARHGEF3 CSTB NMB KPNA4 CRYAB
FHL2 TNFRSF10B SERPINA3 DAPK1 NOVA1 DPP8 ZNF426 SYT1 MYO1B MGP OAS1 EPN2 GAP43 CCL20 DCHS1 TIMM22 SAT1 AGT SIK1 KLF4 DRC9 GALNT6 MAGED2 NPIPB3 SLC2A3
